Increased/decreased drug resistance in HAP-1, BI-2536 8 nM
Homo sapiens, BioGRID ORCS

The authors screened for human ubiquitin pathway genes, including 629 E3 ubiquitin ligases and 56 deubiquitinating enzymes (DUBs), whose knockout led to increased resistance to the specified drug (positive log2fc) or increased sensitivity to the drug (negative log2fc).|Biological process: Mitosis

Cells: HAP-1 (Chronic Myelogenous Leukemia Cell Line)
Setup: Drug Exposure, 8 Days, BI-2536 8 nM
Phenotype: response to chemicals
Library: CRISPRn (Hundley, 2021) (CRISPRn, knockout, Cas9)
Format: Pool, positive and negative selection
Genes scored: 697
Analysis: Log2 Fold Change (L2FC)
Hit criterion: Score.1 (Log2FC) <= -0.3 AND Score.2 (p-Value) <= 0.01 OR Score.1 (Log2FC) >= 0.3 AND Score.2 (p-Value) <= 0.01
Study: Hundley FV (2021), PMID 33539788

Hits (62):
- UBE4B (ubiquitination factor E4B): Log2FC -1.33
- FBXW7 (F-box and WD repeat domain containing 7): Log2FC -1.05
- RNF19A (ring finger protein 19A, RBR E3 ubiquitin protein ligase): Log2FC -0.952
- FBXO42 (F-box protein 42): Log2FC -0.805
- RNF146 (ring finger protein 146): Log2FC -0.795
- PRPF19 (pre-mRNA processing factor 19): Log2FC -0.678
- RNF113A (ring finger protein 113A): Log2FC -0.627
- RNF19B (ring finger protein 19B): Log2FC -0.614
- HUWE1 (HECT, UBA and WWE domain containing E3 ubiquitin protein ligase 1): Log2FC -0.61
- HERC2 (HECT and RLD domain containing E3 ubiquitin protein ligase 2): Log2FC -0.575
- UBE3D (ubiquitin protein ligase E3D): Log2FC -0.52
- PPIL2 (peptidylprolyl isomerase like 2): Log2FC -0.482
- RNF214 (ring finger protein 214): Log2FC -0.472
- RBBP6 (RB binding protein 6, ubiquitin ligase): Log2FC -0.463
- UBR7 (ubiquitin protein ligase E3 component n-recognin 7): Log2FC -0.463
- IVNS1ABP (influenza virus NS1A binding protein): Log2FC -0.445
- KDM2A (lysine demethylase 2A): Log2FC -0.445
- STUB1 (STIP1 homology and U-box containing protein 1): Log2FC -0.444
- UBR5 (ubiquitin protein ligase E3 component n-recognin 5): Log2FC -0.43
- ZBTB10 (zinc finger and BTB domain containing 10): Log2FC -0.429
- ZBTB14 (zinc finger and BTB domain containing 14): Log2FC -0.421
- RBX1 (ring-box 1): Log2FC -0.413
- CUL4A (cullin 4A): Log2FC -0.399
- NOSIP (nitric oxide synthase interacting protein): Log2FC -0.399
- LRRC41 (leucine rich repeat containing 41): Log2FC -0.378
- VHL (von Hippel-Lindau tumor suppressor): Log2FC -0.366
- PCGF3 (polycomb group ring finger 3): Log2FC -0.365
- ZBTB1 (zinc finger and BTB domain containing 1): Log2FC -0.359
- KDM2B (lysine demethylase 2B): Log2FC -0.351
- ZNF598 (zinc finger protein 598, E3 ubiquitin ligase): Log2FC -0.349
- DCAF15 (DDB1 and CUL4 associated factor 15): Log2FC -0.336
- BAP1 (BRCA1 associated deubiquitinase 1): Log2FC -0.333
- WDTC1 (WD and tetratricopeptide repeats 1): Log2FC -0.328
- TRIM59 (tripartite motif containing 59): Log2FC -0.326
- BRCA1 (BRCA1 DNA repair associated): Log2FC -0.316
- TRIM28 (tripartite motif containing 28): Log2FC -0.312
- UBR4 (ubiquitin protein ligase E3 component n-recognin 4): Log2FC -0.312
- KEAP1 (kelch like ECH associated protein 1): Log2FC -0.304
- DCAF6 (DDB1 and CUL4 associated factor 6): Log2FC -0.303
- MKRN1 (makorin ring finger protein 1): Log2FC 0.318
- ANKIB1 (ankyrin repeat and IBR domain containing 1): Log2FC 0.324
- ZBTB24 (zinc finger and BTB domain containing 24): Log2FC 0.326
- KLHL20 (kelch like family member 20): Log2FC 0.334
- MNAT1 (MNAT1 component of CDK activating kinase): Log2FC 0.337
- PHIP (PHIP subunit of CUL4-Ring ligase complex): Log2FC 0.343
- MSL2 (MSL complex subunit 2): Log2FC 0.345
- KLHL13 (kelch like family member 13): Log2FC 0.35
- FBXO4 (F-box protein 4): Log2FC 0.381
- PCGF6 (polycomb group ring finger 6): Log2FC 0.41
- OTUD6B (OTU deubiquitinase 6B): Log2FC 0.439
- CUL3 (cullin 3): Log2FC 0.465
- ASB3 (ankyrin repeat and SOCS box containing 3): Log2FC 0.478
- USP7 (ubiquitin specific peptidase 7): Log2FC 0.488
- NEURL1B (neuralized E3 ubiquitin protein ligase 1B): Log2FC 0.49
- NACC1 (nucleus accumbens associated 1): Log2FC 0.627
- FBXO11 (F-box protein 11): Log2FC 0.684
- RNF11 (ring finger protein 11): Log2FC 0.92
- SKP2 (S-phase kinase associated protein 2): Log2FC 1.07
- CNOT4 (CCR4-NOT transcription complex subunit 4): Log2FC 1.12
- MIB1 (MIB E3 ubiquitin protein ligase 1): Log2FC 1.12
- SMURF1 (SMAD specific E3 ubiquitin protein ligase 1): Log2FC 1.29
- FBXW11 (F-box and WD repeat domain containing 11): Log2FC 1.54
